Organism: Homo sapiens
Source: Enrichr library LINCS L1000 Chem Pert
Set type: genes differentially expressed after treatment with a drug or compound
Resource: https://clue.io/

Up-regulated or higher (111):
- AASS (aminoadipate-semialdehyde synthase)
- ACSF2 (acyl-CoA synthetase family member 2)
- ADAP2 (ArfGAP with dual PH domains 2)
- ADCYAP1 (adenylate cyclase activating polypeptide 1)
- ADH5 (alcohol dehydrogenase 5 (class III), chi polypeptide)
- AGO2 (argonaute RISC catalytic component 2)
- AK2 (adenylate kinase 2)
- AKAP8L (A-kinase anchoring protein 8 like)
- ALDOB (aldolase, fructose-bisphosphate B)
- ANGPTL2 (angiopoietin like 2)
- ANKRA2 (ankyrin repeat family A member 2)
- ANXA2P1 (annexin A2 pseudogene 1)
- ANXA2P2 (annexin A2 pseudogene 2)
- AP1M2 (adaptor related protein complex 1 subunit mu 2)
- AP2S1 (adaptor related protein complex 2 subunit sigma 1)
- APC (APC regulator of Wnt signaling pathway)
- APEH (acylaminoacyl-peptide hydrolase)
- APOE (apolipoprotein E)
- ARHGAP28 (Rho GTPase activating protein 28)
- ARHGEF15 (Rho guanine nucleotide exchange factor 15)
- ATAD2 (ATPase family AAA domain containing 2)
- ATP11A (ATPase phospholipid transporting 11A)
- B9D2 (B9 domain containing 2)
- BAP1 (BRCA1 associated deubiquitinase 1)
- BATF (basic leucine zipper ATF-like transcription factor)
- BCLAF1 (BCL2 associated transcription factor 1)
- BSPRY (B-box and SPRY domain containing)
- BTN2A2 (butyrophilin subfamily 2 member A2)
- C11orf71 (chromosome 11 open reading frame 71)
- C1QA (complement C1q A chain)
- CA12 (carbonic anhydrase 12)
- CACNA1B (calcium voltage-gated channel subunit alpha1 B)
- CACNG4 (calcium voltage-gated channel auxiliary subunit gamma 4)
- CACNG5 (calcium voltage-gated channel auxiliary subunit gamma 5)
- CACYBP (calcyclin binding protein)
- CBFA2T2 (CBFA2/RUNX1 partner transcriptional co-repressor 2)
- CCDC22 (CCC complex scaffolding subunit CCDC22)
- CCR9 (C-C motif chemokine receptor 9)
- CDC14A (cell division cycle 14A)
- CDHR1 (cadherin related family member 1)
- CENPC (centromere protein C)
- CEP76 (centrosomal protein 76)
- CNTN1 (contactin 1)
- COL10A1 (collagen type X alpha 1 chain)
- COL11A2 (collagen type XI alpha 2 chain)
- COL1A1 (collagen type I alpha 1 chain)
- COL5A3 (collagen type V alpha 3 chain)
- CR2 (complement C3d receptor 2)
- CYLD (CYLD lysine 63 deubiquitinase)
- DDX18 (DEAD-box helicase 18)
- DDX28 (DEAD-box helicase 28)
- DGCR11 (DiGeorge syndrome critical region gene 11)
- DICER1 (dicer 1, ribonuclease III)
- DLGAP4 (DLG associated protein 4)
- DNAJC6 (DnaJ heat shock protein family (Hsp40) member C6)
- DSG2 (desmoglein 2)
- DTL (denticleless E3 ubiquitin protein ligase adapter)
- DUSP5 (dual specificity phosphatase 5)
- ELAVL1 (ELAV like RNA binding protein 1)
- EP400 (E1A binding protein p400)
- EPHA3 (EPH receptor A3)
- EPOR (erythropoietin receptor)
- EPS8L1 (EPS8 signaling adaptor L1)
- ERGIC3 (ERGIC and golgi 3)
- ERLIN1 (ER lipid raft associated 1)
- FN1 (fibronectin 1)
- FOXC2 (forkhead box C2)
- GABRB3 (gamma-aminobutyric acid type A receptor subunit beta3)
- GLP2R (glucagon like peptide 2 receptor)
- GPR107 (G protein-coupled receptor 107)
- GPR22 (G protein-coupled receptor 22)
- HEBP1 (heme binding protein 1)
- HEMK1 (HemK methyltransferase 1, mitochondrial release factors N(5)-glutamine)
- HLTF (helicase like transcription factor)
- HNF4G (hepatocyte nuclear factor 4 gamma)
- HNRNPA3 (heterogeneous nuclear ribonucleoprotein A3)
- HOMER2 (homer scaffold protein 2)
- HOXA1 (homeobox A1)
- HSP90B1 (heat shock protein 90 beta family member 1)
- HSPH1 (heat shock protein family H (Hsp110) member 1)
- IGHM (immunoglobulin heavy constant mu)
- ITPR1 (inositol 1,4,5-trisphosphate receptor type 1)
- JUN (Jun proto-oncogene, AP-1 transcription factor subunit)
- KANSL1L (KAT8 regulatory NSL complex subunit 1 like)
- KLHL21 (kelch like family member 21)
- KNL1 (kinetochore scaffold 1)
- LILRB3 (leukocyte immunoglobulin like receptor B3)
- NAXD (NAD(P)HX dehydratase)
- NKAPD1 (NKAP domain containing 1)
- NOTCH1 (notch receptor 1)
- NREP (neuronal regeneration related protein)
- POLD4 (DNA polymerase delta 4, accessory subunit)
- POU5F1P4 (POU class 5 homeobox 1 pseudogene 4)
- PPAN (peter pan homolog)
- PRKAG2 (protein kinase AMP-activated non-catalytic subunit gamma 2)
- PTGDR (prostaglandin D2 receptor)
- PTK2B (protein tyrosine kinase 2 beta)
- PTPN22 (protein tyrosine phosphatase non-receptor type 22)
- REG1CP (regenerating family member 1 gamma, pseudogene)
- RHOV (ras homolog family member V)
- SH3BP5 (SH3 domain binding protein 5)
- SMC1A (structural maintenance of chromosomes 1A)
- SORBS3 (sorbin and SH3 domain containing 3)
- ST8SIA3 (ST8 alpha-N-acetyl-neuraminide alpha-2,8-sialyltransferase 3)
- SYNGR3 (synaptogyrin 3)
- TMEM258 (transmembrane protein 258)
- UBE2C (ubiquitin conjugating enzyme E2 C)
- UTP25 (UTP25 small subunit processome component)
- VAV3 (vav guanine nucleotide exchange factor 3)
- ZNF586 (zinc finger protein 586)
- ZWINT (ZW10 interacting kinetochore protein)

Down-regulated or lower (24):
- ADAMTS7 (ADAM metallopeptidase with thrombospondin type 1 motif 7)
- ANKRD2 (ankyrin repeat domain 2)
- AP3S2 (adaptor related protein complex 3 subunit sigma 2)
- ARMH3 (armadillo like helical domain containing 3)
- ASPN (asporin)
- AURKA (aurora kinase A)
- CALU (calumenin)
- CYP51A1 (cytochrome P450 family 51 subfamily A member 1)
- DDX3X (DEAD-box helicase 3 X-linked)
- FAR2 (fatty acyl-CoA reductase 2)
- IFNA2 (interferon alpha 2)
- JMJD6 (jumonji domain containing 6, arginine demethylase and lysine hydroxylase)
- KLHL26 (kelch like family member 26)
- LPGAT1 (lysophosphatidylglycerol acyltransferase 1)
- MAPKAPK2 (MAPK activated protein kinase 2)
- MTCL1 (microtubule crosslinking factor 1)
- NUS1P3 (NUS1 pseudogene 3)
- OXCT1 (3-oxoacid CoA-transferase 1)
- PSMD10 (proteasome 26S subunit, non-ATPase 10)
- RECK (reversion inducing cysteine rich protein with kazal motifs)
- SMNDC1 (survival motor neuron domain containing 1)
- STAT5B (signal transducer and activator of transcription 5B)
- TAT (tyrosine aminotransferase)
- TMCO1 (transmembrane and coiled-coil domains 1)

Gene set: CPC012 HT29 6H-t5212475-10.0
